Organism: Homo sapiens
Source: Enrichr library RNAseq Automatic GEO Signatures Human
Set type: genes differentially expressed between conditions of a GEO RNA-seq study

Up-regulated or higher (250):
ABCA2, ABHD17A, AC006042.8, AC006449.1, AC006449.2, AC073610.5, ACADVL, ACAP3, ADAMTS7P4, AGAP12P, AGAP2, AGBL2, AHR, AKAP17A, AKR1C3, ALOX12, ALOX5AP, AMZ2P1, ANKH, ANKRD12, ANO9, ARHGAP31, ARHGDIB, ARHGEF34P, ARHGEF6,
ARL4C, BBS12, BCL6, BCL9L, BLK, BTG2, CAMK2N1, CARNS1, CASP4, CCDC144CP, CCDC159, CCL3L3, CCR2, CCR5, CD52, CD69, CD96, CDC42EP3, CDK17, CEBPD, CIDEB, COLQ, CORO1A, CRABP2, CTD-2207O23.12,
CTD-2370N5.3, CTD-3138B18.4, CTD-3214H19.4, CTSW, CXCR6, CYLD, CYP2D6, DENND3, DKK2, DOCK2, EEIG1, EGR3, EIF4EBP3, ELK3, ELMO2, EML4, EOMES, ERMN, EVL, EXO5, FAM168A, FAM3C2P, FBXO44, FEZ1, FLNA,
FMNL3, FRMPD3, FSBP, GARIN2, GBP5, GLUD1P3, GMFG, GMIP, GNG2, GPR68, GPR84, GPS2, HECTD4, HELZ2, HIF1A, HNRNPA1P16, HS3ST2, IFI6, IGLV5-52, IKBKE, IL12RB1, IL18R1, IL27RA, IL32, INO80D,
IPO5P1, ITGA1, ITGAL, ITGB2, ITGB7, JAK1, JAK3, JAML, KAT2B, KCNA3, KCTD11, KIT, KLF6, KLRB1, LACC1, LAPTM5, LBH, LMF2, LXN, MAF, MALRD1, MAN1A2, MICU3, MIDEAS, MLLT6,
MMP25, MTX3, MX1, MYBL1, MYO1F, NAB2, NLGN3, NLRC3, NOTCH2, NPIPA3, NPIPB3, NR5A1, OASL, OFD1, OTUD1, PAG1, PARP10, PDE7A, PDZD4, PHC1, PHC1P1, PIK3AP1, PLEC, PLEKHG2, PLXNC1,
POU2F2, PPM1M, PPP1R16B, PRKCA, PRSS35, PTPRCAP, PTPRJ, PXDN, RAB11FIP1P1, RARG, RASA4CP, RASAL3, RASGRF2, RASGRP1, RASSF2, RELB, RESF1, RGL4, RGS2, RNF213, RORA, RP1-179N16.3, RP11-1277A3.2, RP11-330H6.5, RP11-453E17.3,
RP11-686D22.7, RP11-864I4.1, RP11-889L3.4, RP3-370M22.8, RTL5, RUNX3, SAMD3, SAMD9L, SAMHD1, SATB1, SAXO4, SCART1, SEPTIN1, SHFL, SIGLEC9, SLC27A3, SLC4A10, SLFN11, SLFN12L, SMG1P2, SMG6, SOS2, SPDYE5, SPOCK2, SPSB1,
SRRM5, SSH2, STAG3L1, STIM2, STK17B, STX11, SYNJ2BP, SYTL2, TBC1D10C, TBC1D3B, TCEAL3, TGFBR3, TMEM243, TMIGD2, TNFRSF14, TNFSF14, TP53, TRAC, TRAPPC10, TRBV24-1, TRBV4-2, TRBV6-1, TRBV6-4, TRBV6-5, TRBV7-3,
TRGC2, TRGV2, TRGV3, TRIM3, TRO, TSACC, TSPOAP1, TSSK2, TYROBP, UBA7, UNC45B, USP18, VDAC2P2, WWC3, XAF1, XXBAC-BPG246D15.9, YPEL4, ZMIZ2, ZNF204P, ZNF287, ZNF416, ZNF671, ZNF711, ZRANB1, ZSWIM4

Down-regulated or lower (250):
RGS12, CXXC4, PHACTR1, FAM229B, RASEF, B3GALT1, TBC1D30, TATDN3, PTGES3L-AARSD1, SNRNP25, MPC1, RP11-618P17.4, PRIM1, PPDPFL, GGT6, CDC20, ANKRD63, UGGT2, ANKRD20A3P, ZFPM2, GPR158, SMCO4, ATP8B1, PARN, CTB-63M22.1,
SCN11A, CSF2RB, RP11-52B19.10, RNASE1, HOMER3, ECT2, TEAD1, NOS3, H4C12, HSPA12B, PAQR4, SHISA3, ADGRE4P, FAM149A, NUP62CL, NOL11, CTD-2287O16.1, RAD9B, TAF1L, CINP, NET1, SLC9A2, MKRN9P, IFT46, TMEM53,
POC1B-GALNT4, HNF1B, MUC17, SLC27A2, RP5-864K19.6, SAP30, CHAC2, ARHGAP11B, SKINT1L, KANK2, EFEMP1, GPR176, EFCAB5, ATP2C2, UTP11, FDX1P1, CLCNKA, LRRC24, DLG2, GAGE2E, RYR2, FBLN2, ADK, C14orf39, MTRNR2L6,
SSBP3, PARM1, LDHAP7, PRPH, CTF1, DIPK1B, PARS2, BLNK, HSPE1P3, LIMCH1, PARVB, TRUB2, REM2, YBX3, GNB4, FOXL2, HSPA1A, SAXO2, NOC2LP1, ROR1, CXCL5, AC092933.4, SOX6, KIF4A, PLA2G2C,
OSR2, HMGB1P8, APOE, RNF182, ITGA2B, ADAM9, AL590763.16, PPM1E, ETAA1, RP11-315D16.2, C13orf42, TRIM2, ANLN, TMEM52, ULK4, DLL3, SOX30, ZBTB46, PTCHD4, ABCB4, AGBL1, AFMID, LANCL3, LILRB1, STEEP1,
ABCG2, VWA3B, PODXL2, DEPP1, OTUD6A, BLVRA, PTK2, AC145212.1, DHH, CLNK, ZNF717, PCDH11X, GRN, SPATA7, SCCPDH, SREBF1, ECSCR, BOK, ATP23, CETP, SORD, PRELID2, TESC, AGXT, B4GAT1,
PRTN3, HOXB9, IMMP2L, GTF2IRD2P1, CAPN3, NIPAL4, HTRA1, WI2-1896O14.1, SPTBN4, BAIAP2, RP5-862P8.2, ZNF639, MYEOV, KRT15, FFAR4, AC023283.1, FAR2, GLYAT, SMAD6, CNTNAP3, AKR1C1, SLC26A7, IMPG2, GGCT, COL12A1,
TPTE2P2, STKLD1, LRRC37A9P, EXD1, FZD7, CHMP1B2P, RP11-339B9.1, GTF2H3, MTCH2, NINJ2, LLNLF-173C4.2, TMEM72, MARVELD1, FBXL8, TFF1, FOXM1, KIF23, FABP1, WNT10B, LGR6, FZD4, KDELR3, PP2D1, RUVBL1, MSX1,
CHMP4C, CLPP, PEAK3, H2AC11, CA10, DNAH5, MXRA5, AIF1L, MGAT3, ADGRF5, AC090094.1, CCR7, ESPNP, TUBB6, CDC25A, SEH1L, ASZ1, PKP4, C10orf95, HCN4, RP11-20I23.1, QPCTL, PCDHB9, PLBD1, GPR15,
TM4SF4, BNIP3P1, PDLIM5, DCXR, SPC25, GTF2H2C, GOLGA8F, EPHB2, FLYWCH2, SLC12A5, MYL10, CAV2, DEPDC7, PAX6, BCAR1, POGLUT3, CIB2, TRMT5, SLC34A1, OR2W3, CATSPERB, ATP1A4, TMEM41A, SAMTOR, ASPG

Gene set: Innate-Like Mucosal-Associated Invariant Mycobacterial GSE124381 1
Study: GSE124381
